# Cell-essential genes in THP-1

Organism: Homo sapiens
Source: BioGRID ORCS
Library: Focused Ras Synthetic Lethal Human CRISPR Knockout Library (CRISPRn, knockout, Cas9)
Format: Pool, negative selection
Genes scored: 18663
Analysis: Log2 Fold Change (L2FC)
Hit criterion: Score.1 (CRISPR Score (CS)) < -1.0
Study: Wang T (2017), PMID 28162770

The Wang et al., 2017 library contains the Wang et al., 2015 library + a sub-library targeting 497 additional protein-coding genes

Hits (2816):
TXNL4A, CDK6, PSMG3, RPP21, PCNA, FARSA, HSPE1, ATP2A2, RPL10, TRMT112, GMPPB, SEPSECS, CDIPT, COL9A2, PTPMT1, HARS1, RPL9, BIRC5, RUVBL1, DTYMK, RPL8, SARS1, VCP, GPN2, ATP6V1A,
DBR1, IMP3, USP5, CDC16, POLR2A, EIF2S1, RNGTT, DNM2, TUBB4B, NCAPD2, RUVBL2, PARG, PFAS, TAFAZZIN, BUB3, EIF4A3, POLR2L, MYB, POLR2J3, EXO5, SMAP2, RRM1, METTL16, SSU72, PRMT5,
SPC24, MYC, SS18L2, HSPA5, RPS15, DDX21, GET1, TKT, SAE1, POLR2I, PRPF8, NVL, ATP6V0C, KCNQ4, MED16, VARS1, RPL15, RPS3A, MARS1, ESPL1, PRPF31, NELFB, RPL23, NUDCD3, TUBB,
DDX23, RRM2, RLF, ACSL4, SMC3, WDR77, PPP4C, RPS28, PMF1, AURKB, CCT2, DHX33, GINS2, RPL23A, PTMA, CEBPA, RPL30, RPA1, ENO1, KPNB1, ZFP69, POLR2J, LAS1L, CDC45, FDXR,
SNRPF, UBE2M, SF3B3, NCBP2, IARS1, NSMCE3, MED1, PSMA7, EXOSC6, CCT5, RBM14, RBM14-RBM4, RPL18, PRPF19, RFC2, CLP1, DDX46, DDX56, RPS19, TIMELESS, UROD, SEC22B, XPO1, NFYC, VPS25,
RIMS3, PPAT, ZFP69B, HAPSTR1, ANAPC11, SNRPD3, POLR2C, BUB1B, HSPA9, PRPF6, CCT3, RPL37A, MFSD2A, TONSL, KIF11, NSMCE1, SPOUT1, MAU2, RPL14, CPSF1, NARS1, QARS1, TRMT61A, EMG1, ARMC7,
PHF5A, RPL13, CFL1, GRWD1, SNRPG, SNU13, ZNF684, RCC1, UBL5, CBFB, ERCC2, ATIC, DCAF7, RAF1, CDCA8, NUP43, SF3A1, BUD23, INTS3, DHFR, NUP85, HDAC3, LRR1, EEF2, GPN3,
DDB1, RFC3, GFPT1, GOLGA6L1, UBE2I, MCL1, RPS13, DDX49, MAT2A, HINFP, NAA25, RPP40, SMU1, SUPV3L1, POLR2J2, MED12, RAD9A, SKIC8, SEPHS2, GAPDH, RTEL1, TSR2, EIF6, EIF5, UTP4,
NRAS, CSE1L, MRPS6, RPS25, SRSF2, FAM50A, TRAPPC1, EIF4A1, DKC1, OGDH, MED11, DCAF1, RAN, THAP11, RACK1, LTO1, USO1, GFI1, SUPT16H, VARS2, PAK1IP1, SNRNP25, WDR74, MYBBP1A, ALG2,
LUC7L3, RPS6, COPB1, MYCL, TARS1, SEC23B, OSGEP, YARS2, PSMB4, SRSF1, TP53RK, RPS12, NOP16, POLR2G, PPCDC, DOLK, GART, POLR2B, DNAJC9, EIF3G, PSMG4, SF1, RPS9, DHODH, POLA2,
DDOST, DHDDS, XAB2, NFS1, PELP1, GPS1, PES1, PRPF38B, HNRNPU, CHMP2A, ARL2, CERS2, MRPS16, SMC1A, DDX51, ELOVL1, EXOSC4, GTF2B, NUP160, WDR18, AP2S1, DDX47, UMPS, ATP6V1B2, UTP23,
UHRF1, CDC123, PSMG2, PSMC4, ECD, NPIPA1, UFD1, RPL13A, PPT1, MASTL, EFTUD2, RPS15A, COA5, PAICS, RPL38, PWP2, TPI1, DPAGT1, YARS1, LIPT1, PSMA6, CIAO2B, TUBGCP2, PSMC3, TRMT6,
CKAP5, NAA10, RABGGTA, EARS2, CFAP298, ATL2, RFC5, PRIM2, HAUS5, HNRNPK, MARCHF5, PSMC6, NUDC, ATP6V1F, RPL37, ISCA2, SRBD1, MED22, SNRNP70, TAMM41, NRDE2, THOC7, RHEB, BMP8A, INCENP,
WASHC1, SF3A3, COG3, RPS23, MCMBP, CYCS, PRMT1, MED21, SMC2, RPL4, NOP9, PGK1, GET4, MAD2L1, BTAF1, FARSB, CDK1, SNAPC4, GNB1L, ISCU, PSMB3, SNAPC5, ABCE1, ACTL6A, HMGCS1,
NAA50, DYNC1H1, POLE2, SPI1, TMED10, PHB2, KIN, ZMPSTE24, POLD2, CENPM, SLC7A6OS, OIP5, DNAJC11, IBA57, FPGS, ITPK1, HSPA14, RPS17, DARS1, POLR2E, WDR33, ACO2, NUP93, FBXW11, ATP6V0B,
TUT1, DDX39B, EEF1A1, HSCB, CHMP7, RBM39, WDR75, TUFM, PSMC5, TERF2, PLK1, TSC2, SNRPD1, CEP55, NOP58, FNTB, CPSF2, TAF6, TTC27, CHORDC1, COPS3, SF3B5, EXOSC7, MARS2, PPP6C,
AHCY, ZPR1, ATP1A1, MED20, TWNK, TELO2, RPS11, WAPL, ROMO1, URB2, WNK1, RPP30, OPA1, CAD, DNLZ, PPP1R11, PSTK, RBM17, HMGCR, ATP5F1D, IPPK, PSMD4, ECT2, MTHFD1, RPS14,
LSM7, EIF3D, STK11, AFG2B, LARS2, RPL26, PTAR1, ZBTB11, DNAAF10, RRP12, PCID2, CAP1, CHMP6, MED18, RBX1, RPL35A, KIF15, ANAPC2, SDE2, RPL6, SETDB1, ELAC2, CCT6A, CITED4, CDK9,
WDR36, CARS1, CRLS1, UPF2, CPSF3, CLTC, NHP2, RPS18, NOC4L, RPS8, MRPS18B, MCM5, PAFAH1B1, RPSA, CSTF1, DAP3, COPG1, MCM2, BUD31, PHB1, PSMA1, PSMB2, MCM7, MCM3, TIMM10,
CIAO1, EIF1AD, UBA52, NUBP1, AQR, NDOR1, HNRNPH1, LSM2, POLR3H, SART1, ANP32CP, HCFC1, PSMA3, RCE1, CTC1, SEC13, SLC5A3, PNO1, GCLC, THOC3, U2AF2, MED8, MRPL41, ATR, SDAD1,
NBPF10, ELL, EIF2B3, RPL36, RPTOR, POLR1B, SHQ1, WDR55, UTP6, TBCC, WDR3, PGD, UBA1, RBBP4, ABCB7, NUP133, TOP2A, POLA1, RPLP0, LIAS, SUPT5H, EIF2S3, RPS16, MVD, QRSL1,
WEE1, SEC61A1, NDC80, RPL5, UBTF, POLR2F, CCT4, FEN1, GOLGA6L4, CDC27, YRDC, DNAJA3, POLE, RCL1, WARS1, DAD1, NPLOC4, SRSF3, SPTLC1, RPS7, KRI1, TFRC, GEMIN5, ATP5F1A, SNRPD2,
RANGAP1, RPL11, KAT8, MFN2, TARS2, SCAF1, PSMD14, RPL3, VPS13D, ALYREF, GNG5, WDR82, MRPS35, AIRIM, DYNLL1, TBCB, ZBTB35, COX15, EEFSEC, GTPBP4, ACTB, SMG5, PISD, WDR12, RPL32,
DTL, GMPS, VPS53, SF3A2, TAF1C, WDR4, TSLIG1, NAMPT, CCND3, AFG3L2, CDK7, ACTR8, CSNK2B, WDR43, PSMD13, RPE, ATP6V0D1, DHPS, DIS3, TBCA, RBM25, EPRS1, U2AF1, ZNF574, LIPT2,
PRC1, RPL27, TRIT1, FAU, ABCF1, SDHB, TRIP13, ISG20L2, THOC2, BRD4, KAT5, KANSL2, HTRA2, ATP6V1D, MRPL46, PSMD11, DDX55, CHAF1A, GEMIN4, HSD17B10, DHX15, IPO13, SDHA, WDR1, ERH,
PTPN23, CEBPZ, CIAO3, DDX54, TEN1, RPL7A, PRIM1, MRPL43, RAD21, POLR3C, PFN1, SPTLC2, TIMM44, COASY, METTL1, POLR3A, RPL31, HGS, REXO1L1P, UBA3, E4F1, POLR1A, DUT, UQCRC2, DLD,
VPS52, PIK3C3, ETF1, RBM19, CDC20, DNMT1, MMS19, H3C15, H3C14, FARS2, TANGO6, DHX8, HIVEP3, MAK16, THG1L, KIF18B, MVK, ZNHIT2, PMVK, CDC23, CENPA, RAE1, BYSL, UXT, DDX18,
RPP38, TRIAP1, HMGB1, PAM16, PPP1CB, PPA1, AURKA, GTF2H2C_2, ERCC3, UTP20, COQ4, TUBG1, SARS2, ZMAT2, MED27, RABGGTB, NSMCE4A, SRSF7, IREB2, MRPL33, PGAM1, PKMYT1, AARS1, NIPBL, PCBP1,
DPH6, TAF3, SMC5, HSPA8, DONSON, UQCRFS1, EIF5B, GNL3, GTF2H4, LIG3, MRPL57, RFT1, EIF3B, CCNH, TMCO2, GUK1, OSBP, SOD1, RPL12, H2AC20, EXOSC10, NOB1, POLR1C, PRELID1, MRPL53,
PPCS, EED, NOP56, CUL2, H2AC18, H2AC19, ICE2, NAPA, TSEN54, CDIN1, NAT10, EIF3I, RACGAP1, PUF60, TTC5, DIMT1, VMA22, VPS28, MED24, PNKP, RPL7L1, TBC1D3, KARS1, PELO, ALDOA,
ADSL, NCAPG, COPS6, GPKOW, MTPAP, SLC25A26, UBA5, CHMP4B, GFER, POT1, BANF1, IRF2BP2, CDC5L, TMED2, EIF2S2, TOP1, MMGT1, SNRPE, PSMD3, SAP18, UQCRC1, ALG1, POLRMT, POLR2D, LONP1,
HIRA, CDC37, TRRAP, EIF5A, HARS2, KANSL3, UBE2N, CTCF, PET117, TBC1D3F, TIMM13, NCAPH, MTG2, ATP5F1C, DDX27, TRAPPC8, HTATSF1, KNTC1, KDM1A, ANKLE2, DCTN5, UFC1, RTCB, KMT2A, RPS2,
GINS1, ATP6AP1, RARS1, BCS1L, RPS3, RPA2, DOHH, RPA3, NOC3L, COPB2, STRAP, COX10, THAP12, ANAPC5, RSL24D1, TOMM22, PDCD11, MRPS25, USP39, ATP5F1B, GSS, NSF, CFAP20, NUTF2, PPIE,
DDX39A, NOP10, ATMIN, KIF18A, SCAP, COX6B1, GTF3C1, SNRNP35, CWC15, TSEN34, WDR26, UBA2, NUP153, ZEB2, NUBP2, UFSP2, CDT1, NOP2, METTL14, BAP1, AHCYL1, OXCT2, TOP3A, DCTN2, GNL3L,
MRPS34, UTP15, PTPA, RNF40, TRAPPC5, TTC1, COX4I1, SACM1L, TSR1, PRPF4, GPHRB, SMNDC1, NIP7, MAGOH, NOL12, ATXN10, BRF2, CDAN1, BCCIP, YME1L1, POLG2, GOSR2, RPL18A, EMC2, EIF4G1,
H2BC18, NSMCE2, CCT8, GLRX5, SCO2, NOL10, PGM3, TBCD, CAPZB, PPP1R10, EIF2B2, EMC7, VEZT, SEH1L, MYH9, MED7, RPL7, TRIM24, ZNF622, RPN1, ASH2L, DPY30, PLRG1, STN1, OGT,
GTF2H3, MRPL23, NOC2L, SRP19, PCBP2, SBNO1, PMPCB, TICRR, NPIPB5, MPHOSPH10, DDX20, HUS1, MPI, PSMD2, CTU1, UTP3, VMP1, NSL1, GINS3, RTF2, FBL, SLU7, UBE2L3, PFDN6, NUDT21,
PGS1, NKAP, ADAT3, IARS2, AP2M1, XRN2, EXOSC5, NRF1, CENPW, INTS9, MED19, SNUPN, GEMIN8, CENPK, FIP1L1, KEAP1, NUS1, ARHGAP11B, RPL24, VHL, CENPE, EIF2B1, ACTR6, TBL3, IRF8,
SETD1B, ATRIP, NOL7, AASDHPPT, EIF3CL, GFM1, NBPF14, FDX2, TRMT5, IMP4, RRS1, RAD17, GOLGA7, ORC3, PYROXD1, CARS2, AURKAIP1, CHERP, PSMA2, SF3B2, XRCC6, MMS22L, ZNHIT3, BRIX1, GET3,
DNAJC17, NUP188, ZCRB1, WDR24, INTS11, DDX1, LSM11, SBDS, MRPL4, HAUS1, UTP25, NEDD8, MYBL2, POLR3E, GSPT1, SSRP1, GTF3C4, INO80, PIK3R5, MTREX, COG4, NUP88, GARS1, EPC2, RIOK1,
TRA2B, UPF1, ELP6, TMX2, VPS51, PSMD1, TBC1D3C, CCNA2, PDRG1, SCMH1, POLG, XRCC5, GTF2F2, NXF1, EEF1E1, POLD1, POLR2H, EXOSC2, POP5, RPL27A, SF3B1, MEPCE, GRPEL1, ABT1, PCYT1A,
CSTF3, SPC25, KIF23, YTHDC1, CYC1, ISCA1, MRPL45, ELAVL1, SNRNP200, CHD4, SYNCRIP, WDR44, ACTR10, HSD17B12, NOM1, PMPCA, H2BC21, SLFNL1, RFC1, SAMM50, EXOSC1, HEATR1, RPL17, FKBPL, PSMB6,
EBNA1BP2, EIF3E, GAK, ADSS2, POLR1F, MED14, CLSPN, EXOC3, MCRS1, SNAPC1, GADD45GIP1, URB1, TIMM23, TRNT1, PEDS1-UBE2V1, PREX1, RAD51, TMEM258, HAUS8, CHEK1, RPS27A, TDP2, PDCL, GGPS1, PRORP,
NUF2, COX7C, POTEE, PSMC2, POLR3B, MED10, HNRNPL, NAE1, CENPN, EIF3C, RPLP2, PTBP1, NBPF12, WDR25, CCNB1, TRAPPC4, EIF3A, ICE1, MRPS26, MRPL38, CLPB, KDSR, DDX41, POLR1G, NOL9,
CARNMT1, AFG2A, MRPL20, NAA15, COX11, TBC1D3H, H3-3A, NLE1, MRPL17, TTI1, ANAPC4, PFDN2, PEDS1, NPIPA3, HUWE1, NAA38, FIS1, EMC6, RPS29, COPS2, BLTP2, PREB, TIPRL, MRPL39, SNAPC2,
CTR9, BRD10, SNRNP48, RMP64, MRPL28, PABPC4, MIS12, NBPF1, PSMB1, NPIPB3, DDX24, TRAPPC3, CCT7, NARS2, TBC1D3G, COX17, STEEP1, NSA2, ELOC, TEX10, TRMT10C, UTP11, WDR46, DOT1L, SNAPC3,
DSCC1, MDN1, PHLDB3, INTS13, CAB39, GINS4, MBNL1, GTF2H1, LARS1, COPE, SPDYE5, CUL3, CCNF, RBM8A, MED17, PPP4R2, SDHD, MRPS24, CLNS1A, PSMC1, RPP14, DARS2, DYNLRB1, SRP54, SRRT,
WDR5, DICER1, CUL1, AGPAT5, DHX38, CTDNEP1, MRPL51, MED30, MIS18A, SMARCB1, NOPCHAP1, PSMA4, RNH1, DGCR8, NUCLEOLIN, DDX10, MTOR, DHX30, HNRNPA2B1, MBTPS1, TAF1, RPS10, MCM4, SMC4, DHX16,
RPLP1, RPAP1, TNPO3, GBF1, MED9, POP7, TTI2, GTF2E2, ZMAT5, CEPT1, ARIH1, COPS5, STAG2, NUP205, PSMD7, USP8, MRPS27, MED26, MRPL21, BCL2, COG8, HSPA13, YBX1, FLII, GPN1,
MRTO4, ILF3, GATB, NOP14, CDC73, POLD3, METTL3, RBMX, TFAM, RPL35, CDCA5, PABPN1, NCAPG2, LIG1, SKA1, CCDC30, EIF2B4, HASPIN, YKT6, RPS5, EP300, PKM, MEAF6, ESF1, PMM2,
RNF113A, DDRGK1, DNM1L, GTF3C5, DCPS, PWP1, IPO11, MFAP1, NFYA, GOLGA8R, RPL34, RRP9, DMAP1, ALG11, DROSHA, CNOT3, LYRM4, HNRNPC, NBPF11, CMTR1, 729574, TFIP11, CTU2, PMF1-BGLAP, PPWD1,
EIF5AL1, DR1, EDN2, GTF2E1, HPCAL4, MLXIP, ZFC3H1, THOC5, VPS45, ZMYND8, ACLY, HSPD1, RHOA, DCAF15, NDUFA2, PPP1R12A, PPP2R3C, MRPS11, PPIL2, RPAIN, DPH3, SLC35B1, SMC6, COA7, SP1,
TUBA1B, HYOU1, CDC7, CKS1B, NUP155, PTCD3, RPL19, AARS2, GTF3A, PIAS4, RNF103-CHMP3, SRP72, SUZ12, BMP8B, MED6, MRPS14, TARDBP, MSTO1, SAMD4B, RIOK2, AAAS, EIF2B5, RPS21, SOX12, ZC3H18,
MED23, SYS1, ARFRP1, U2SURP, KRR1, ATP6V1E1, CTPS1, LENG1, TSEN2, DLGAP5, H2AB2, H2AB3, MEX3C, WTAP, SETSIP, ADAP1, H3C13, MRPL34, HACD2, EXOSC3, NDUFAB1, NIFK, RFC4, DDX6, GPX4,
AP1G1, MEIS2, MRPS10, RPUSD4, HYPK, SNIP1, USP17L21, TOMM40, NBAS, PPP1R2, NUP214, PRPF18, VPS16, SNRPB, LCMT1, FCF1, PNPT1, TRPM7, RBM22, THOC1, EMC3, NGDN, PSMB7, MNAT1, PI4KB,
EXOC2, AK6, PRELID3B, MRPL12, ABHD11, COX16, RAB5C, SRRM1, MAPRE1, NDUFV1, WDR70, SUMO2, DRAP1, SUDS3, CINP, SINHCAF, TRAPPC11, NCLN, MEN1, SUPT6H, DSN1, H2BC3, AAMP, EPN1, MAX,
CCDC59, PSMA5, GTF3C2, RAD1, TAF5, RPL10A, CDC6, SCFD1, H2AC14, RPF2, H2BC7, TUBB8, C1orf50, INTS5, RPL28, BRPF1, GOT2, TBC1D3B, MIPEP, POP4, COPA, FH, HAUS4, MRPL10, NEDD1,
GOLGA6L6, NBPF15, NOTCH2NLA, MRPL55, RNASEH2A, MRPL48, SRRM2, COX8A, DNAJC8, SRCAP, HJURP, TEFM, ABHD13, ELP3, INTS4, DLST, NUP58, RNF20, BCOR, COX7B, CHD8, TCP1, ZNG1C, ZNG1E, ORC6,
ADIPOR2, NELFCD, ANKRD49, MRGBP, COX5A, FOXJ3, MRPS22, ALG14, LSM4, PSMD12, ATP5PB, PCYT2, ATP6AP2, PPAN, PPAN-P2RY11, SFPQ, DHX36, CDYL, STIP1, SDHC, SRP9, CENPI, PSMD6, RFK, ATP5MG,
NCAPH2, CPSF4, MRPL18, TPRKB, C9orf78, CDK2, RRN3, SHOX2, EIF3F, CNOT9, USP35, MRPL16, LAD1, SRF, ARGLU1, SON, PDE4DIP, RAD51D, ERAL1, SLC4A1, MEF2D, ORC4, NT5C1A, SIN3A, MCM6,
ZC3H8, GTF2H2C, ATG7, GOLGA6A, SETD1A, GTF2F1, ATP5PO, GLE1, MIS18BP1, MED31, GATA2, NAA20, RPL29, TAF2, ZC3H4, ZNF219, BASP1, IGBP1, RABGEF1, RRP1, COQ6, NPM1, MIMS1, MARCHF6, MON2,
PAF1, ADAR, ENY2, RARS2, ELP5, THOC6, UBR5, KAT7, KATNB1, RINT1, SNRNP27, ATP5PD, YJU2, OGA, ICMT, MRPS2, SGF29, DDX52, EFR3A, KCTD10, ECHS1, ARHGAP45, SRPRA, SNW1, KIF14,
FDX1, URM1, H2BC12, SETD2, ATXN2L, B4GALT5, CBX3, ESS2, CHAF1B, RNMT, KLF16, SRP68, TUBGCP3, SRSF10, CD2BP2, ILF2, EMC1, UGP2, MRPL47, ZWINT, COG7, RRP7A, NOL11, USPL1, TRIP12,
RIMKLA, SPCS2, TIMM22, MRPS12, TTK, TFAP4, RNASEK, DCTN6, SPTSSA, EMC4, CTDSPL2, UQCR10, NUP107, TTYH1, CHTF18, LIN52, MRPL44, ALS2CL, MRPL42, TRIM52, ATP5MF, EXOSC8, GCN1, MPL, RTTN,
MRPL11, PPIH, PNN, TUBA1C, FTSJ3, RNPC3, RAB35, RNASEH1, PRCC, H2AC21, LENG8, SNF8, PPP2CA, ARPC4, SNRPA1, YLPM1, ZNF410, AUP1, MED25, DDX11, HEMK2, ZBTB17, RPS20, RGPD5, RGPD6,
YEATS4, ATP6V1G1, MBTPS2, MRE11, CTDP1, MYT1L, RBBP5, SURF6, BOP1, RBM28, LSM6, DCTN1, ASB3, IGFN1, NPIPB6, YAE1, ACTR5, SGO1, UBR4, XRCC1, CWF19L2, NUP62, PPIAL4E, PPIAL4F, KIF20A,
TRIM28, PRP4K, TUBGCP4, PAXIP1, DAXX, SEC63, TPX2, COPS4, LSG1, TTF1, ACTR2, CENATAC, NDUFA1, UTP14A, SSBP1, INTS1, INTS2, MRPS15, NPIPB9, MTERF4, USP17L12, CREB1, UTY, COPZ1, IPMK,
P3H1, ERCC6L, LSM3, DHX37, PRAMEF13, PRKRIP1, NAF1, SEC62, IKZF1, OPA3, MAPK1, EFL1, HMGB3, ETNK1, BRD8, PDCD2, RBM10, SMG1, H2BC26, EIF3J, POLR3K, SMN1, SMN2, HRCT1, SAR1A,
CCDC116, SRPRB, KDM8, ARHGEF35, CROCC, NDC1, MLLT1, VMA12, TRUB2, MCM3AP, RMI2, SCO1, DHX9, SKP2, NMD3, SUPT4H1, FASTKD5, RANBP3, RBBP6, ANAPC10, MED29, MOCS3, PTPRF, DCTN3, MRPS23,
WARS2, KMT2D, TCF3, GOLGA8N, ABHD17B, ZNG1F, DPH5, RPF1, FAM163B, GCSH, PRPF39, RREB1, GTF2H2, H2AZ1, NRBP1, RNF4, CLDN19, MRPS21, PSMD8, SKP1, NDUFA13, GOLGA6L9, MRPL37, BRD1, GEMIN6,
MRPS18A, AIFM1, FOXD4L1, SYF2, GAR1, PRPF40B, CHGA, H4C14, H4C15, SCD, EXO1, C14orf93, SNRNP40, FBXO5, GGA3, GUCA2A, TOE1, MDC1, MIOS, CAV2, IPO9, STUB1, TSFM, CLASRP, TAF7,
IPO7, ZCCHC8, DUX4L8, PAXBP1, GEMIN7, EIF3L, TAF15, NDUFB11, ERMAP, COX20, AATF, TIMM29, EIF4B, TUBB3, MBD1, SYVN1, ANKHD1, NDUFS1, CFDP1, USP9X, MRPL9, SEC31A, POP1, KMT5A, ZW10,
PRPF38A, LEMD3, USP7, CACNA1S, ISY1, PPIAL4D, SMARCD1, TXN, PGGT1B, FBXO41, MCM10, SCN4A, WAC, CHMP3, ELOB, TOMM20, AP1M1, DNAJC2, HEYL, IRX6, ARCN1, UFL1, TMEM131, TPT1, RANBP1,
TINF2, SEM1, CLEC11A, RBBP8, OTX1, BORA, BLM, UNC119B, TEDC2, ATP5ME, SF3B4, SHOC2, HAUS7, ZNF367, TEDC1, DDX59, NUP98, ANAPC15, H2BC17, HAUS3, EZH2, KDM4A, SPEN, NPIPA7, NPIPA8,
TOPBP1, CITED2, 654348, PRR12, CXXC1, MICOS10, SPATA31A7, RMI1, SMG6, TM2D1, HTT, UBE2J2, RBM48, SPRTN, TXNL4B, RPL17-C18orf32, RTRAF, ZC3H3, RPAP3, CRNKL1, KANSL1, FLI1, MRPL2, TRIM49D2, CTNNBL1,
MRPL3, BRD9, CYB5B, HNRNPM, XPO5, CNOT2, CPSF6, DPH3P1, ELP4, RPL39L, TM2D3, DDX17, ST20, TXN2, UFM1, CTAGE9, SAP30BP, KPNA2, TBL1XR1, MYLK3, GEMIN2, FDPS, SF3B6, NDUFS2, ABCA1,
SKA3, LAGE3, MMD, ADRM1, NDE1, NOP53, TUBGCP6, NDUFB10, TAF1B, ZFP64, BMAL2, FBXO7, UBE2A, CRACD, ATP5MF-PTCD1, RMP24, NDUFS3, PTCD1, AMY1A, AMY1B, AMY1C, DNAJB2, H2BC13, TUBGCP5, PRAMEF5,
HNRNPH2, RPL36AL, VPS54, SPDYE6, NOL6, SLC38A2, NSD1, PIK3CG, ISY1-RAB43, FAF2, ATAD5, FMNL2, GLMN, RTF1, DHRSX, PCF11, LIN9, MTG1, ABHD16A, LSM5, CDK13, SPRR2A, UNC45A, SPRR2B, FASTKD4,
INTS15, MTF1, ATXN7L1, PQBP1, MED28, MGAT1, PARS2, BAHCC1, DENR, MED15, CENPP, OTUD5, AIP, TENT4B, GFM2, FOXD4L5, RRP36, SPRR2E, VPS33A, DYRK1A, H2BC9, AHCTF1, CHGB, GOLGA6B, STT3B,
BRCA1, PRKAA1, RNASEH2B, SRRM3, TMEM259, INTS10, ZNF691, MRPS9, RPS4X, ZWILCH, GTF3C3, ACBD3, ODR4, KDM3B, NDUFB8, RBM26, CABIN1, VBP1, YPEL5, LRRC41, RIF1, TPR, USP17L19, EIF3K, FAM157A,
NUFIP1, H2AC13, TACC3, GOLGA8J, CDS2, F8A1, F8A2, F8A3, GATC, TM2D2, SVBP, EXOSC9, KIAA1614, NAA35, NUP54, STAB1, KRABD5, CHTF8, ATXN1, POTED, PSMG1, DDX42, GRB2, SRP14, DPH1,
MBD3L4, ZNHIT6, CEP192, MOB4, PPIL4, DYNC1I2, RNASEH2C, COG5, LTV1, R3HCC1, H2AB1, MED4, ZNF335, CTAGE8, SRSF11, PPIA, RALGAPB, BAZ2A, CENPC, CSRNP1, PPA2, SYT8, TAF1A, KAT6A, SPCS3,
MRPL15, ZFTA, LDB1, MRPS5, WDR7, LRPPRC, MYH7B, SLC31A1, YY1, SEC61G, SNX33, LINC02873, SLC41A1, TNNT2, GON4L, LETM1, NUP35, WBP11, BCAT1, FAM32A, GDI2, VPS36, SLC25A46, ADAT2, CENPH,
GUCA2B, LCE1C, SUGT1, TRNAU1AP, VRTN, PDPK1, EEIG2, NKTR, PRDM10, RANBP2, STX5, TAF1D, NEFM, RPIA, SSTR3, H3C2, ARIH2, LMO2, NBPF9, NFATC2IP, NMT1, PABIR1, CDRT15P3, DPH2, RGPD8,
GTSE1, ING3, PPP1R35, SLC2A1, ZNF580, COA3, TFPT, LINC03124, CCDC27, HNRNPCL2, MRPL19, RTL10, OAZ1, LSM10, CNOT1, LRWD1, EIF4E, IQCE, SUB1, BMS1, GTF2A2, MBD3L3, RHOC, COX19, EIF3H,
MCTS1, EIPR1, GPHRA, ZNF675, HRC, PPFIA4, WIPF1, NDUFA9, PNISR, PPP1R7, TFB1M, FOXK1, METAP2, INTS8, MRPL13, KRTAP10-6, ANAPC1, TRPC1, CHCHD3, EXOC1, SIK3, TOX4, ZNG1A, EAPP, GID8,
RPAP2, MRPL54, PFDN5, RSL1D1, SKA2, ZBTB7B, TBCE, AGAP9, SEC16A, AGAP7P, SEC14L1, GNL2, NCBP1, SLF2, CGB2, TUBB2A, MBD3L5, NOLC1, CHMP5, MTIF2, ABCD4, MRPL40, MTRF1L, PDCD7, AMDHD2,
CRELD1, TASOR, RILPL2, EIF3M, EPB41L3, SNX15, SOX4, APOBR, MRPL24, SEPTIN7, POLR1H, BRD2, TNPO1, XRCC3, CEP131, OXER1, VWA7, SPDL1, SYMPK, RAI1, STRIP1, VMA21, BUD13, CNOT10, PAGR1,
TRIM33, WRAP53, MRPL14, MRPL35, SFRP2, YEATS2, MBD3L2, NDUFAF3, NDUFB7, AGPAT3, CCAR1, RUBCN, RBM33, GABPA, TRIM41, TBXA2R, AFF1, CCNC, SUGP1, ZNF445, KNL1, ORC1, PIP5K1C, ZFR, NUMA1,
MON1B, PIK3CD, DERL1, H2BC4, MAPK14, NKX6-1, ORC2, CUX2, RPN2, UBB, RESF1, AKIRIN2, BUB1, RBM15, NCAPD3, AGPAT1, MRPL52, RUMY3, ZBTB14, DRG1, OXA1L, PRAMEF6, PLA2G4E, TFDP1, KRTAP4-5,
MINDY2, NKAPD1, MRPS30, C1D, C3orf36, REST, SPATA31A3, NELFA, KPNA7, DIDO1, NOXA1, TADA1, GLP2R, CTDSP1, EDC4, INO80B, NSRP1, SLC30A9, VIRMA, RUNX2, FOXD4, LPCAT1, RAVER1, PTTG1, TNFAIP2,
FUT4, RNF8, CENPL, FLT3, GOLGA8O, MATR3, PBXIP1, RAB18, RNF121, ACD, CWC22, KIF4A, ZNF830, NPAT, LSM12, PIK3R4, RGPD4, HDAC8, TCERG1, TM9SF3, DGKI, CENPU, CMPK1, RAB3GAP1, ACAD9,
CCNK, CIB2, MRPS33, NCBP3, RUMY4, OXCT1, RER1, ZMIZ1, AZIN1, FNTA, CIMIP5, CD276, PAPOLA, SENP1, MAD2L2, MLST8, RPRD2, ZMYND12, FADS2, ACIN1, KCNC4, SNRPC, MIR9-1HG, AXIN1, FBXW7,
PPHLN1, SPRR2D, ATG9B, MPHOSPH8, ZKSCAN1, HIKESHI, EP400, PIGQ, STX18, CD22, GPR45, TOP1MT, FBXO11, SOCS7, GALE, RBM12, METAP1, ARID4B, ATPAF2, GTPBP6, H2BC15, SLC25A3, CCDC86, FOXD4L4, NIBAN3,
GGTLC2, SFSWAP, ASXL2, NDUFA8, NDUFB6, TRIM17, KCNN1, RXRB, DBX2, TSPYL1, CCDC174, COG1, STMN1, NASP, AP3D1, FAM157B, MX1, COX5B, DEPDC5, INS-IGF2, MAD1L1, SECISBP2, TTF2, INTS14, HSPB8,
MTCL3, TMEM41B, MRPS18C, TEF, ABCA3, ZCCHC9, CRCP, TGFBRAP1, ZC3H13, DYNC1LI1, MRPL27, RILPL1, TMEM201, CBLB, GPR75-ASB3, HDGFL2, CHIC2, PLEC, TBC1D17, ARHGAP11A, CLASP2, MTRNR2L8, PNPLA7, PRAMEF20, PRKDC,
VPS72, MROH7, HAUS2, ATP8B3, GNB1, LCE1E, PPP1R15A, USP36, XYLT2, EXOC7, TRAIP, EIF1, NDUFB2, UQCRQ, USP48, MRM2, AGAP4, LURAP1L, CAPN9, CBLL1, CFAP144, GOLGA6D, PIEZO2, UQCRHL, CEP164,
PHF23, ZFHX2, TMEM143, TSPAN10, ATF7IP, PPME1, RPS19BP1, SUN2, PHF20, ZNF771, EVC2, PILRA, GMNN, SMARCD2, SPTBN2, GPSM3, PRPS2, HERC2, RRP15, CDC42EP4, KRTAP4-11, PPP2R2A, SMARCA5, WDR83, ACTG1,
ZFP36, GAL, GABPB1, AKT1, CENPO, CLTA, BPTF, RCC1L, ASPM, CASP8AP2, GLIS1, CCDC12, CUL5, ASTN1, UBE2Q2P16, EIF2AK4, NANOS1, UBALD2, FRG1, ZMYM3, GSE1, LINGO4, FGD5, RYR3, TRIM74,
MRPL22, ATP5F1E, CGB3, RIPOR1, AAGAB, AP1B1, ZNG1B, DENND1A, LMO7, TADA3, ADAMTSL5, COA6, COLQ, UQCRB, NGRN, ABHD12, SMARCC1, FOXD4L3, HNRNPD, SIMC1, CIAPIN1, CIT, KMT2C, NDUFAF7, UBE2F,
UBE2R2, NUTM2B, RBM42, SLC35A2, GSDMC, SELENON, CDC25A, MLX, NKX2-2, CACTIN, HAP1, NYAP1, CDK5RAP3, TAF6L, DPF2, BICDL2, ZNHIT1, EXTL1, LYL1, NDUFAF5, CDH24, GPR31, GPR88, KRT2, RUNDC3A,
SPTB, CHRNA10, GOLGA8K, FANCM, RUMY2, GOLGA6C, ADGRG1, SCUBE1, GPR179, PPP1R18, ACAP2, BTF3L4, GTPBP10, MLLT6, SRFBP1, HAUS6, NDUFS5, NTF4, PDCD10, USP19, CSNK1A1, POLQ, RBSN, GIGYF2, NSD3,
FAM171B, HIP1, HPN, NPIPA2, PRAMEF17, RABIF, YBX2, CUL4A, NCOA2, BRAP, ESPN, ARL14EP, RNF7, FAM20A, ADGRB2, C6orf132, ZCCHC7, FAM86C1P, INO80C, ARF1, COPS8, TRIM44, UBE2G2, CWC25, PPP1R8,
API5, HDHD3, MRM1, HDLBP, MAD2L1BP, NAA30, IQCJ, PI4KA, TAF12, DNAH10, ADIPOR1, AMHR2, DDX5, SEC61B, USP17L13, LSR, PHAX, SMIM2, CPEB2, PDCD6IP, EXOC8, C9orf163, EXOC5, PPP2R5B, ZNF813,
LIAT1, ELP2, ZCCHC3, FBRS, MRPL50, DCAF13, FAHD2B, NBPF8, TUBD1, ORC5, SLC22A8, ARL1, ATF7, TCOF1, HMGB2, RSRC2, MRPL49, PRPF3, ST8SIA1, KMT2B, NDUFS7, GPATCH1, MST1L, ARHGAP40, DDIT3,
TAF10, CHAMP1, IWS1, SLC60A1, PLK4, TRPM2, ARID3B, ATF6B, ELP1, POMP, CUL9, SMPD2, TPM2, COL11A2, EIF1AX, NMRAL1, RBM4, CDCA3, HEATR5B, H2AC11, SIVA1, TOB2, TRAF2, USP10, ZNF687,
TMEM130, UNC79, SENP3, TAF8, CCDC47, SUPT20H, LAIR1, MTBP, RAB3GAP2, ALG13, KRTAP10-4, DNAAF5, MAPKAPK5, SIGIRR, TRIM49D1, CEP350, RNPS1, PCDHGB4, TMF1, EPS15L1, SCAPER, CDK11B, NSUN4, MRPL36, ATP2B1,
ARHGAP1, CEP85, H2BC6, PHF2, PPIAL4A, PPIAL4C, HAPLN3, STAG3, TSEN15, CEBPE, ZDHHC5, ZNF22, HNRNPA3, LENG9, POLR1E, POTEG, SMTN, NACA, ZNF486, GPR137C, TRIM73, USP37, CHMP1A, CRAMP1, HECTD1,
MRPL32, BTF3, CGGBP1, FOXD4L6, EHBP1L1, SIGLEC9, DPY19L2, PCP4L1, RCCD1, CNTN2, DNTTIP1, HIC2, BRF1, PCARE, ESR2, CARD10, SLC6A9, CDK11A, CNGB1, IFITM3, NUDT4, ZNF526, NR4A2, ZNF205, METTL17,
PPM1D, SAAL1, PHAF1, CTAGE4, EGR3, RPL22, SLBP, NDUFB4, ZNF648, C1QTNF5, PRAMEF11, GRAMD4, JMJD1C, KRTAP10-8, SBK2, CHTOP, ATP6V1H, NLRC5, MRGPRG, MYEOV, FAM217B, ACTG2, GRM1, NDUFA10, PPP2R1A,
SSB, BMP1, DDI2, ISYNA1, TPSG1, ZNF98, CNBP, DNTTIP2, EGFL7, FXN, KDM5C, MAPKAP1, OGFR, TMEM209, CRTC1, KIAA1671, SKIC2, SMIM3, TRPC4, ANKHD1-EIF4EBP3, MEF2C, RGP1, ZNF783, PRAMEF4, KAT14,
ZNF385C, SP3, GNB2, HTR1B, SCAF4, SMAD7, CSPP1, SLC16A5, ZNF407, DMRTB1, IDI1, NDUFAF1, TADA2A, ATRX, C1orf198, ZNF217, CCAR2, LCE1F, MFRP, NAT8, METTL5, TAP1, ZGLP1, GLRX3, COQ2,
DDX19A, POLR3F, RPEL1, ACTR1B, AHR, CD8A, CHSY3, PRDM11, CMIP, DUSP10, TECR, PRPF40A, FLYWCH1, CHD1, YJU2B, LAT

Cells: THP-1 (Monocytic Leukemia Cell Line)
Setup: Timecourse, 14 Doublings
Phenotype: cell proliferation
